# Surexpression Bin1 X-Linked Myotubular GSE160081 2

Organism: Mus musculus
Source: Enrichr library RNAseq Automatic GEO Signatures Mouse
Set type: genes differentially expressed between conditions of a GEO RNA-seq study

Up-regulated or higher (250):
A930003A15Rik, Acot9, Ahnak2, Aif1l, Akt2, Aldh3a1, Ankrd1, Ankrd10, Anxa2, Anxa4, Anxa7, Apbb1, App, Arf6, Arfgap3, Arhgdig, Arl6ip5, Armh4, Arpp21, Atosb, Atp13a3, Atp13a4, Atp5if1, Atp6ap2, Atp6v1a,
Avpi1, B3galt2, Bcap31, Bin1, Cacnb1, Cacng1, Camk2d, Casp3, Cavin4, Cd44, Cd55, Cd63, Cd82, Cdk2ap1, Cdk2ap2, Cdkn1a, Cebpa, Cers6, Cgref1, Chrna1, Chrnb1, Chrnd, Cilp, Clca1, Clic4,
Cnksr1, Cobl, Col4a5, Cpe, Cpne2, Cst6, Ctxn3, Cx3cl1, Cyb5r3, Dclk1, Des, Dhx34, Dlgap4, Dmpk, Dnase2a, Dusp29, Dusp4, Dynll1, Dysf, Eda2r, Eef1a1, Esd, Esyt1, Faap20, Fat1,
Fbxl13, Fgfr1, Fggy, Fhl2, Fosl1, Gadd45a, Gdf11, Gga2, Gins2, Gm12543, Gm12879, Gm13456, Gm13889, Gm42674, Gpc1, Gpx1, Gstp2, Hcfc1r1, Hexa, Hsp90aa1, Hspb1, Hspb8, Ift122, Igdcc4, Il13ra1,
Itga7, Itga9, Kank1, Kcne5, Kcnn3, Mpp1, Klc1, Klhl40, Krt18, Krt8, Ldlrad3, Lgals1, Lgals3, Lgmn, Lipn, Lmna, Lrp11, Maged2, Map1a, Map1lc3a, Mgat4b, Mgp, Micall1, Mlec, Mlip,
Msln, Mustn1, Mvp, Mybph, Myf6, Myl4, Mymk, Myo5a, Myog, Nab2, Nabp1, Ncam1, Ncs1, Nes, Nfatc2, Nfkb2, Nhsl3, Niban2, Nol3, Tec, Nt5c, Nxn, Obsl1, Odc1, Orai2,
Osbpl3, Osbpl5, Pam, Panx1, Pcdh7, Pdlim3, Peg3, Perp, Pgm5, Phldb1, Pkig, Pak1, Pld3, Plekha5, Plekhh1, Plekhh2, Plp2, Plxnb2, Pomp, Pon2, Popdc3, Ppfibp1, Ppp1r14b, Prr32, Psmc3,
Ptgfrn, Pvr, Rab11fip5, Rab13, Rab31, Rab40b, Rap1gap2, Rhoc, Rin1, Rnh1, Rpl3, Rpl9-ps6, Rrad, Rras, Runx1, S100a10, S100a13, S100a16, S100a4, Sack1g, Sbk2, Serinc2, Serinc5, Serpina3f, Serpina3n,
Serpinb1a, Serpinb6a, Serpinb8, Sh2d4a, Sh3bp2, Sh3d19, Sh3pxd2a, Sh3pxd2b, Shisal1, Slc44a1, Slc49a3, Slc4a3, Sln, Smpx, Sox11, Spink5, Sprr1a, Stbd1, Sync, Tceal7, Tead4, Tgfb1, Tiam2, Timp1, Tlr2,
Tmbim1, Tmem158, Tmem176a, Tmem176b, Tmem202, Tmem43, Tnfrsf23, Tnni1, Tnnt2, Trim63, Trim72, Trp63, Tspan5, Tspo, Ttc9, Tubb6, Ubash3b, Ube2g2, Uchl1, Uck2, Usp20, Vwa5a, Wsb2, Xirp1, Zdhhc18

Down-regulated or lower (250):
Cox10 Ank Adk Edn3 Dmac2 Msrb3 Ccdc6 Crybg3 Ak3 Adgrl4 Slc41a1 Aqp4 Ccm2l Gimap8 Acot13 Lims2 Mlf1 Adipor2 Cdc14a Slc28a2 Vegfa Capn3 Rasip1 mt-Nd4l Khdrbs3
Pstk Fh1 P2ry2 Ndufv1 Gm10233 Adck1 Pde4a Ca8 Kcnn2 Timm21 Pitpnc1 Slc40a1 Grb14 Ptpn11 Gpcpd1 Map2k6 Arhgef6 Bdh1 Pde4c Mfn1 Smco1 Cd300lg Atp5mc1 Acat1 Tiam1
St3gal5 mt-Nd5 Zfp609 Adamts8 Tmem143 Tlcd3b Mb Cd200 Uaca Atp5f1a Ckmt2 Dock6 Bcl2 Sirt3 Prkab2 Abhd5 Epas1 Klhdc3 Cobll1 Mrip-ps Zfp180 Gm28661 Erg Ethe1 Acsl1
Ptprb Chchd3 1700001O22Rik Sh3kbp1 Sdha Afg1l Pptc7 Slc25a29 Raver2 Snph Sparcl1 Rorc Idh3b Kdm6b Dele1 Ccdc85c Ptpn3 Idh3a Mpc2 Idh3g Efcab6 Cmss1 Vipr1 Cox7b Lgr4
Kbtbd13 Nek9 Rhot2 Ccnk Bltp3a Mdga1 Shank3 Slc4a4 Klhl34 Arap3 Nos1 Steap3 Dennd4b Cux2 Mdh2 Vegfb Sod2 Mtfp1 Bltp2 Pecam1 Magix Rbpms Satb1 Celsr2 Phyh
Lpl Abcc4 Tex2 Gck Akap1 Alpl Stk10 Pgcka1 Adgrl2 Osgepl1 Ushbp1 Ephx2 Abcb9 Nup210 Pik3r6 Klhl23 Kcng4 Slfn5 Evc Scn4b Nos2 Itprid2 Cyc1 Sdhb Iqsec1
Fndc5 Ighm Pcca Mtm1 Snrpn Sdc3 Tjp1 Slc25a12 Gm13340 Lgalsl Irf5 Cyp4f39 Qrsl1 Gid4 Ntmt2 Mcrip2 Dock9 Kyat1 Ppif Mpc1 Trak1 Smox Acadm Abcb4 Perm1
Scarb1 Shroom4 Ndufs8 Ldhb Tspan12 Pxdn Zfp691 Plin3 Esam Mreg Iqcg Ybx2 Rps6ka2 Fgfr4 Ptprk Fabp3 Nrep Atp5f1c Uqcrc1 Notch1 Cav2 Ablim3 mt-Co1 Neto2 Pdzd2
Cebpg Grsf1 Suclg1 RP23-389K5.5 Slc38a10 Uqcrc2 Jak2 Tab2 Amd1 C1qtnf9 Notch3 Kcna7 Mtss1 Irx3os Syngr1 Slc27a1 Plaat1 Cav1 Dglucy Coro6 Itsn1 Lrrc14b Rgs5 Dnajc27 Tie1
Myl3 Alas1 Oxct1 Rmdn1 Zfp710 Cdh5 Isca1 Nrp1 Masp1 Eci1 Gpihbp1 Ndufa10 Anks1 E2f6 Coq9 Jam2 Dnajc28 Slc15a5 Pla2g12a Adgrl1 Slc25a19 Pm20d2 Narf Tppp Aqp1

Study: GSE160081
